Organism: Homo sapiens
Source: Enrichr library RNAseq Automatic GEO Signatures Human
Set type: genes differentially expressed between conditions of a GEO RNA-seq study

Up-regulated or higher (250):
CEMIP2, LAIR2, SH3PXD2B, IL1R1, ARID3A, COBLL1, ALAD, RP11-423H2.1, RBM38, CARHSP1, KDM5B, TUFT1, SYTL1, NEDD9, EVL, HEBP2, HSD17B1, ZNF292, RALGPS1, MYBL2, FAM89A, LSR, ZNF439, NOP53, MTA3,
PIM1, LYN, ATP2C2, PFKFB4, BTG2, FAM156B, IPO9, TJP2, SLC19A2, DEPP1, LY6G6C, MMP15, KLF8, ACOX1, SLC11A2, AKR1B1, CYB5R1, SLC25A4, SLC35F2, CRTC3, EEIG1, PLEKHF1, KIF21A, GM2A, MDM4,
MAPK8IP2, RNPEP, PRKCZ, HDHD3, TMTC4, ASS1, HUNK, AHCY, EIF2AK1, IPPK, PHLDA3, GATA2, ABCA7, SEMA4C, ZNF468, RAPGEF1, FLVCR2, TLE3, RPS6KA1, ZBTB10, KLF4, RDH13, TET2, BAZ2A, AFDN,
TMC6, CEP68, PYGL, RNF44, PRXL2A, SYNPO, RNF144A, VEGFA, WSB1, PGM1, SNAI1, PWWP2B, KRT19, NATD1, MLLT10, PAXX, VAV2, ATP7B, CYBA, ANKRD33B, TNFRSF21, ANKZF1, TBC1D8, SH2B2, CNNM4,
CBS, ZNF595, NECTIN1, RXRA, TSSC2, ZNF385A, GSE1, ABHD11, ARHGEF39, TTLL4, CHRNB1, EPHB4, FHDC1, RGL2, H1-0, FGD6, COQ8A, ELMO3, HILPDA, SLC38A9, CTD-2311M21.2, SPINT1, BCL2L11, MPP1, SIGIRR,
GPR146, BRD3, TRAF4, ZC3H11A, SH3BP1, PIK3C2B, SH2D3A, ACVR2B, ZNRF1, TSPAN15, CMIP, FAM157A, MTARC1, AGTPBP1, RTN2, PPARGC1B, SESN2, CPM, SEMA6A, AASS, PNRC1, NCK2, ADAP2, GAB1, DPP4,
CELF2, ZNF395, ANXA9, PROSER1, OLFML1, YPEL3, CHCHD10, ZMYND8, SLC25A13, SIPA1L1, SLC29A3, ARRB1, DHTKD1, ARID3B, ADAMTSL4, BCL9, SLC5A6, GAS1, TCF7L2, TET3, KALRN, CGB8, PFKP, RCOR1, SLC7A5,
BCAM, ZNF587, USP42, NHSL3, NCOA3, SLC12A9, CORO2A, KAT14, JARID2, SH3BP5, DAG1, DLG3, INSR, ADAM8, PTCH1, ADIPOR1, SLC29A1, PPP1R13L, MXD1, PI4KAP2, ANO1, CEP85, PSAT1, E2F8, RASSF7,
SLC2A3, CLN3, GAB2, NBEAL2, SMN1, ADGRL1, CYFIP2, RREB1, LRRC61, OSBPL2, KMT5C, BCR, DAAM1, TMEM97, SLC40A1, FBLN2, ABCB6, MAP3K8, PLBD1, IDH2, UNC13D, NFE2L3, SFRP1, FOXO1, PTK2B,
PRR5, TFAP2A, KLHL24, RNF38, ZNRF2, SLC46A1, ST6GALNAC2, SEPTIN6, DGKD, FMNL2, STARD10, TES, EPHB3, TGIF2, NHERF1, SYNE2, LIMK2, SSBP3, PNP, MTFP1, PRRG4, PLEKHG3, FRAT2, TFEB, PCDHGB5

Down-regulated or lower (250):
PALM2AKAP2, NEGR1, KATNAL1, EVA1A, INPP4B, NCAM2, SCCPDH, PPP1R15A, FAM111B, ATP2B1, PRPS1, NF2, AOX1, SYNC, UBASH3B, TUBB6, LIX1L, GLRX, RHOBTB3, ZEB1, LRRC8C, JUN, FGF1, SERPINB8, STARD13,
FLT1, ARSJ, SH2B3, TGM2, SLC7A1, ABLIM3, CCN2, CCN1, SLC20A2, GPRC5A, ETV5, SMURF2, HTR2B, LINC02693, RGMB, NIBAN1, LCE2A, MICAL2, SCRN1, B3GALT2, SLC16A2, GPD2, COL13A1, DRAP1, HERC4,
SACS, CAPN2, SNTB1, NCEH1, CNRIP1, PTGR1, AC090094.1, HIVEP2, FMN2, FAM180A, ST6GALNAC5, HOXD8, CLEC2B, ANKRD13A, MGLL, MARCHF4, IGFBP3, DGKI, FLI1, RIN2, NT5E, ITPRIP, FSTL1, BTN2A1, TPM2,
EMP1, ATL3, INHBA, CREB3L2, ZEB2, EXT1, RND3, NRG1, DOCK10, PHF19, FAS, CBR1, PLAU, BMPER, AIFM2, SLFN11, CHST3, MET, DUSP1, SERPINB2, CCND1, GRPR, BNC1, DLC1, PDLIM5,
KCNK2, TAGLN, NNMT, NCR3LG1, RBM24, PFN2, ELL2, SCML1, CTPS2, F3, RGS4, ATP8B1, RALBP1, FOSL1, NIPAL3, LMO7, RASA3, FGF5, POLE4, TMEM200A, DYRK3, IFIT1, TMOD2, CCBE1, LAP3,
MBNL1, GEM, NRIP3, TK2, CDCA7L, TERT, SMIM10, GALC, HSPA12A, PDCD1LG2, WSB2, DPYSL3, KIAA1549L, CAVIN1, SPP1, ZBTB38, C12orf75, IL7R, MCTP1, KIFC3, KHDRBS3, ETS1, NHERF2, TNFRSF12A, GK,
NETO2, DDAH1, FOLR3, FST, PDP1, G0S2, PMP22, HAS2, ASAP2, NCS1, PTX3, JAZF1, USP13, PODXL, RFLNB, SKA1, TCF19, SGMS2, MT2A, RFTN1, OXTR, GLIPR1, FOXL1, SQOR, MSRB3,
FMN1, WASF3, SETD7, LPAR1, MSN, SSTR1, ENPP1, TMTC1, SPATS2L, ARHGEF28, MYBL1, S1PR1, AMIGO2, TNFSF4, RCAN1, MYEF2, NEXN, GREM1, FAM111A, CPED1, PBX3, SRGN, UBE2J1, OXCT1, HMGA2,
KCNH1, CDKN2C, TM4SF1, CD44, INPP1, LYPD6, DUSP6, IFIT3, FRMD4A, ADAMTS6, NTM, UHRF1, GPR176, PLEKHO1, RAB32, FHOD3, HYI, WNT5B, NEURL1B, VEGFC, PLAUR, MTX3, EMP3, PARVB, PLP2,
ARHGAP22, STK39, CRACR2A, SERPINE1, ELK3, TRIM14, SH2D5, NLRC5, MGST1, ABL2, CERK, SH3RF1, MMP1, PAPSS2, GSTO1, FAM167A, PVR, RAB3B, STAMBPL1, NAV3, ADARB1, PAG1, AK5, SYNPO2, GFRA1

Gene list: Evolved Labels Bovine Stroma GSE136299 1
Study: GSE136299
